Organism: Homo sapiens
Source: KnockTF
Method: differential expression after knockdown or knockout of a transcription factor or cofactor; direction is not given

Most changed genes, in the source's order (500):
PAWR, KCNQ2, OR4K2, MUC17, STOX2, DPYSL5, CASR, ATP6V1G2, DCDC2, BMP7, ALOX15, SAG, DGKI, DNAH6, KCNIP3, DCC, SPMIP6, PRKCH, LOC100240735, EGFR, RASAL3, PARVG, ADAMTS18, HAPLN4, CYP4X1,
ZNF462, SCUBE2, MUC6, MEGF11, KRT78, LMCD1, NAV3, ESR1, FREM2, NPAS3, CD244, MYOF, TMEM26, C1QTNF1, CALCRL, GBP1, SH2D7, ENOX1, GCNT3, IPCEF1, WNT5A, CYP1B1, LPAR6, HEATR4, OR2AG2,
LY6G6D, F10, ZFP28, LAMA2, CTRC, F8A2, EFEMP1, VSTM2L, SGCB, CTTNBP2, MRO, MMRN1, HSPA12A, LRRC3B, SH2D1A, CNGA4, CYP46A1, HSPA2, PRKD1, CACNG7, NOS1, LILRB5, ZNF385B, TDRD9, NKX3-1,
KCND3, GCNT1, HHIPL2, PROM2, GRIA3, OR1D2, RAPGEF4, C4BPA, ERMN, TMPRSS11D, PCDHB9, NRG2, CCDC68, LZTS1, NXPH1, BEST3, ENKUR, ZNF385D, NLGN1, PCDH7, LRRN3, GPX2, SH2D4B, OR10K2, EPS8,
IGFBP2, LRRTM2, ABCC13, EYA2, SOBP, B3GNT7, TFPI2, ATP6V1B1, GRIK3, CAPN8, FBN3, PHF21B, GLI2, RASD2, B3GAT1, MYPN, RGL1, ABCG8, CD300LG, OR4D9, PRKG1, PAX5, CCT8L2, GLOD5, DNAJB13,
TPD52, PRODH, VWA5B2, TNC, ISM2, SYCP3, GOLGA6A, UMOD, MSRB3, MIXL1, SCNN1A, HNRNPCL1, ELN, PLA2G2F, HS3ST4, MRGPRG, RNF125, CDHR2, SEMA5A, DSG3, ANGPTL2, LGI2, B3GALT2, SHE, ONECUT1,
PLD5, GPC6, OR2A12, SPON1, BMAL2, DTNA, ANKRD18A, TRIM50, COL21A1, DCLK1, CCDC110, SOX7, LOC100287704, MDFIC, IL13, ZNF135, KLRG2, CHSY3, KCTD1, ITGBL1, HLA-L, SULT1A4, KRT17, KCNS3, NRCAM,
MSH4, CHRNA3, TSPAN11, PAQR5, ZMAT1, RGS6, PAPPA, CCBE1, EYS, HLA-DOA, TCL1B, MLNR, ALPL, ZFP91-CNTF, IGFBP3, OTOP2, ATP2C2, AP1M2, EML1, TRPM6, ADAMTSL3, PTPRM, COL4A6, EVPL, SULT2A1,
PERP, GJB7, CXorf58, NLRP5, RBM44, ALDH1A3, NRXN3, IRGC, P2RY4, RAET1K, PRUNE2, MDFI, MYO7B, CHI3L2, RASSF8, OR1D4, MYL7, SLC4A4, COL5A3, COL20A1, HOXD3, GUCY2D, MEP1B, NUP210L, SYT2,
STXBP5L, FMN2, CACNA1D, OLFML2B, GGT6, PARM1, CD163, SLC35F1, C6orf141, ZNF568, C1orf210, PLAC1, RGL4, AGBL4, MBP, TEKT3, ASXL3, CACNA1C, EDA, RIMS2, ZNF658B, COL5A1, OSBPL1A, FRY, MIR17HG,
PDZD4, PALLD, GSG1L, MOG, COLQ, TMEM213, GDAP1L1, LOC100268168, SAMD13, SLC5A11, GPR39, AKR1B10, RBP1, VGLL3, DPEP1, INPP4B, HMOX1, ABCG2, KCNMA1, MBNL3, CIMAP1C, SEMA3G, PLA2G2A, GGT5, XAGE1B,
THSD7A, CP, LIMS2, ZNF532, OPRM1, PCDHB5, CNNM1, SV2C, DPP6, DZIP1, PRDM8, TM4SF18, FBXO40, PRSS12, DNAJB7, NIPAL4, HSF5, ALOX12B, WBP2NL, ATL1, LOC440040, DRD2, IFITM5, HKDC1, MYOM3,
TMEM108, HCG22, GFRA3, FBLN1, PITX3, FBXO16, HNF4A, SPRR3, ADRB1, COL23A1, ENTREP2, SLIT2, HTR7, GSDMA, PDE1A, TACC2, GARIN1B, ABLIM1, PRR5L, FFAR2, S100A14, SLC6A12, IL20RA, USH2A, CRYGN,
HOXD1, TBX3, ADAMTS12, UNC5D, FZD6, COL24A1, GRM3, GPHA2, FUT5, SLC16A9, PDCL2, FBXL16, ZFR2, APOA1, OR51Q1, PCDHGC3, OR2T8, RORA, OR51M1, FGFR2, AQP6, NKD1, FCAMR, ALMS1P1, TMEM151A,
CCDC190, SH2D5, PCDHAC2, TCEAL7, RRAGD, SEPTIN3, EPHA1, CELP, ARPP21, H2BW2, DOK7, HAL, SLC2A9, PRRX2, MYRIP, ADAMTS17, LOC100128398, GPR62, PYY, FGF8, FAAH2, ARHGAP31, PRDM6, DLX3, KLHL4,
NECAB2, BCHE, PRG4, ZNF831, OPN1SW, EPB41L4A, PRRG3, ABHD12B, PDGFRA, SLC47A1, KLK3, RAB41, SYT8, SLC22A8, GBP4, ALPI, DCST1, MYOZ3, FNDC1, RAPSN, REPS2, PKHD1, HOPX, GPR152, FOXL1,
EPHA10, GRIN2A, ARSI, ZBTB7C, THSD4, SLC22A25, KCNMB2, MYH6, PNMA5, MAFB, ARID3C, PRPS1L1, SALL3, MGAM, GAS2L2, ADRA2B, CLDN14, KLK15, SPDEF, VSX1, CHRNA6, GPR142, STAB2, SLC13A5, LINC02908,
ZNF461, CRIP3, C2orf15, FGF12, ACRV1, FAM171B, NCCRP1, S100A9, EBI3, TEKT2, KCNQ5, RAX, WNT16, APBB1IP, CHRNA4, CCL25, JPH2, CACNA2D1, AIM2, ANO5, SMCR5, KANK3, FAM138C, CABLES1, MYO5B,
GPR19, LOC641367, CFTR, GUCA1A, SSX7, COL1A2, SIGLEC7, LOC100131496, TMCC3, HUNK, NLGN4X, OTOA, ZNF618, FOLR2, VWA3B, LRRN1, ADAM32, FRG2B, PCDHGB4, H1-3, MASP1, CABP1, GPR137B, SLC26A7, PGF,
SOX30, MMP1, GNA15, LAMC3, RP1, EDA2R, GALNT14, PFKFB1, LGI3, UGT2A1, ANKS1B, ARHGAP15, NPHP1, NPR3, GDF9, GJA4, IL6R, MAP1LC3A, LGR6, HAVCR2, ACTC1, TMEM125, ZNF362, VIPR1, DNAJC5G

Perturbed factor: TBL1XR1 (DataSet_02_043)
